Gene set: 17beta-estradiol_mouse_uterus_GDS1058_ligand:33
Species: Mus musculus
Database: Enrichr library Ligand Perturbations from GEO
Study: GDS1058
Set type: genes differentially expressed after treatment with a ligand
Resource: http://www.ncbi.nlm.nih.gov/geo/

Up-regulated or higher (334):
Rab5if, Trir, 5430421N21RIK, 5730408K05Rik, Aars1, Abce1, Aco2, Actb, Actg2, Actn1, Actr3, Adrm1, Agpat5, Aimp2, Akt1, Alad, Alyref, Amd2, Angptl2, Anp32b, Anxa2, Anxa3, Anxa6, Arf1, Arf4,
Arhgdia, Arpc2, Asns, Atf4, Atf5, Atp1a1, Atp6v0c, Azin1, Bcat1, Bud31, Bysl, Bzw1, Bzw2, Calu, Capza1, Ccl2, Cct3, Cct4, Cct7, Cd164, Cdc42, Cdk2ap1, Cebpb, Cebpd, Cebpz,
Cfl1, Ckb, Cldn7, Clptm1, Cltc, Cnbp, Cnih1, Cnn1, Col6a2, Col6a3, Cox6a1, Creld2, Csnk1a1, Cstb, Ctla2a, Ctps1, Ctsb, Cyc1, Cystm1, Pum3, Ddx21, Dio2, Dnaja1, Dscaml1, Dusp1,
Dvl1, Dynll1, Egr1, Eif1, Eif1a, Eif2s1, Eif3c, Eif3d, Eif3g, Eif3j1, Eif4a3, Eif5, Eif6, Elavl1, Elf3, Emg1, Emp1, Eng, Eno1b, Erh, Errfi1, Etf1, Ezr, F3, Fbl,
Fbln2, Fkbp1a, Fkbp4, Flnb, Fos, Frmd6, G3bp1, Gadd45a, Gadd45g, Gal, Gapdh, Gar1, Gars1, Gas6, Gdi1, Ggta1, Gja1, Glipr2, Glrx3, Gm11847, Ftl1-ps2, Gm7334, Gnai2, Gng12, Gng5,
Gorasp2, Gps1, Gpx3, Gspt1, Gtpbp4, Hba-a1, Hbb-b1, Hbb-b2, Hdlbp, Hif1a, Hnrnpa2b1, Hnrnpd, Hnrnph1, Hopx, Hsd17b11, Hsp90aa1, Hsp90b1, Hspa1b, Hspa4, Hspa5, Hspa8, Hspa9, Hspd1, Hspe1, Hsph1,
Iars1, Idi1, Ier2, Ier3, Igf1, Inhbb, Inpp5a, Isyna1, Jmjd6, Jund, Klf4, Klk1b9, Krt7, Krt85, Lamc2, Larp1, Lcn2, Ldha, Ldlr, Lgals1, Litaf, Lmna, Lrrc59, Ly6a, Mad2l1,
Manf, Mapkapk2, Mat2a, Midn, Mir686, Mogs, Morf4l2, Mrfap1, Mt1, Mt2, Mthfd2, Myh14, Myh9, Myl12a, Nab2, Nars1, Nedd4l, Nhp2, Nomo1, Nop2, Nop56, Nop58, Nr4a1, Nrp1, Nucleolin,
Nutf2, Ostc, Padi1, Padi2, Pcbp1, Pcp4l1, Pdxk, Pgam1, Pgr, Plet1, Plk2, Pno1, Pnp, Polr2l, Ppa1, Ppia, Ppm1g, Ppp1r14b, Ppp4c, Prdx1, Prmt1, Prrx2, Psat1, Psma2, Psma3,
Psma6, Psmb2, Psmb3, Psmb6, Psmc2, Psmd1, Psmd12, Psmd4, Psmd6, Psmd7, Psme3, Ptges, Ptges3, Ptp4a1, Ptpn1, Ramp3, Ran, Ranbp1, Rars1, Rasd1, Rbbp7, Rbm3, Rbpms, Rhob, Rhoc,
Rhou, Rraga, Rrbp1, Rrs1, Rsl1d1, Sar1a, Sec13, Sec61a1, Sec61b, Selenot, Serp1, Serpinh1, Sf3a2, Sf3b3, Sft2d1, Sgk1, Slc12a4, Slc25a39, Slc35b1, Slc39a7, Slc3a2, Slc66a3, Slc6a13, Slc7a5, Smdt1,
Smoc1, Snrpb, Snu13, Socs1, Socs2, Socs3, Sox18, Sprr2e, Sprr2f, Sprr2g, Sprr2i, Sqle, Srm, Srpra, Srrt, Srsf2, Srsf6, Srsf9, Ssr3, Stat3, Stat5a, Stip1, Stk40, Surf4, Synpo,
Tacstd2, Tars1, Thbs1, Timm23, Tinagl1, Tle3, Tmed2, Top1, Tpm4, Tra2b, Trim28, Tsr1, Tuba1c, Tubb5, Tubb2a, Tubb3, Tubb6, Twist2, Txnl4a, U2af1, U2af2, Ube2n, Uqcrq, Usp10, Utp4,
Vapa, Vasp, Vmp1, Wdr1, Wdr77, Xbp1, Ywhag, Ywhaz, Zfp598

Down-regulated or lower (266):
Acaa2, Acta1, Add1, Anpep, Anxa11, Anxa5, Aoc3, Apcdd1, Apoe, App, Aqp1, Arhgef25, Atp1a2, B2m, BC094435, Bgn, Bnip3l, Bok, Bri3, Grcc10, C78339, Cachd1, Calb1, Cavin2, Cavin3,
Cbx6, Ccl21a, Ccng2, Cd47, Cd59a, Cd99, Cdh5, Clk1, Cnn3, Cnpy2, Cog6, Col15a1, Col1a1, Col1a2, Col3a1, Col5a2, Cox7a2l, Cpe, Cpne3, Cpt1a, Cst3, Ctdsp2, Ctsd, Ctsf, Cyb5r3,
Dap, Dazap2, Dbp, Dcn, Ddah2, Dennd2b, Dmpk, Dnaaf10, Dock9, Dpt, Ech1, Eef1a1, Eef2, Eid1, Enpp2, Ephx1, Ergic3, Fam171a1, Fkbp9, Fmo1, Foxo3, Fxyd1, Fzd2, Gabarapl1, Gas1,
Gbp7, Gdf10, Glmp, Rps18-ps6, Gm10845, Gm11353, Rpl27a-ps4, Gm6570, Gpc3, Grb7, Grina, Gstm1, Gstz1, Gtf2i, H1f0, H1f2, H2ac6, H2az2, Hadh, Hcfc1r1, Hdac5, Hk1, Id2, Ifitm3, Igf1r,
Igf2r, Igfbp3, Igfbp6, Igsf8, Islr, Itih5, Itm2b, Itm2c, Kctd12, Laptm4a, Laptm4b, Lbp, Ldb2, LOC67527, Lpp, Lsp1, Lta4h, Ltbp4, Lum, Ly6c1, Ly6e, Macf1, Maf1, Map1lc3b, Marcks,
Marveld1, Mbtps1, Mcam, Mef2d, Mela, Mfap2, Mgp, Mmp14, MARC2, Mxd4, Myadm, Myh11, Myl12b, Mylk, Ndp, Ndufa7, Nfib, Nfix, Npnt, Nr1d2, Nrep, Nsa2, Numa1, Palm, Papss1,
Pcp4, Pcyox1, Pdcd4, Pdgfra, Penk, Per3, Pgrmc1, Pkd2, Plac8, Plp2, Pltp, Pnrc2, Postn, Psd, Ptch1, Ptms, Ptov1, Pygb, Rabac1, Rack1, Ralbp1, Ramp1, Ramp2, Rarres2, Reck,
Rere, Rev3l, Rflnb, Rin2, Rmnd5a, Rnf167, Rpl10, Rpl10a, Rpl13, Rpl13a, Rpl19, Rpl21, Rpl22l1, Rpl23a, Rpl27a, Rpl28, Rpl3, Rpl34, Rpl36, Rpl37, Rpl5, Rpl6, Rpl7, Rplp0, Rplp1,
Rps10, Rps15a, Rps16-ps2, Rps19, Rps24, Rps26, Rps27a, Rps27rt, Rps3, Rps3a1, Rps5, Rps6, Rps7, Rsph3b, Rsrp1, S100a10, S100a6, Scarb1, Serinc3, Serping1, Sesn1, Sfrp2, Sgce, Sh3bgrl, Slc39a4,
Slc6a6, Smarca2, Smtn, Sox17, Sparc, Sparcl1, Spock2, Sppl3, Sptbn1, Ssbp2, Sun2, Svil, Tcn2, Tef, Tgfbi, Thra, Thy1, Tle5, Tmem119, Tmem123, Tmem176b, Tmsb10, Tmsb4x, Tnfsf12, Tnxb,
Tomm7, Tpst1, Tpt1, Tradd, Tsc22d1, Tspan9, Txnip, Ubb, Vkorc1, Wdr6, Wfdc2, Wls, Ypel3, Zbtb20, Zfand6, Znrd2
